# GSE249544,GSE249637 6 V 5 TEMOZOLOMIDE HUMAN

Organism: Homo sapiens
Source: Enrichr library RummaGEO DrugPerturbations 2025
Set type: genes differentially expressed after treatment with a drug or compound
Resource: https://rummageo.com/

Up-regulated or higher (43):
KHDRBS3, ZNF200, CUEDC1, METTL9, PCOLCE, SLC25A2, PPP1R8, RAB11FIP5, BEST2, CD58, BCL7B, TMEM185B, CASKIN1, AGFG2, MYCN, FOXO3B, DNASE1L3, TLR4, MZT1, PDF, CYLD, PTPRN2, STARD13, ASB16, LAMTOR2,
OR7D2, TWIST1, FIGNL1, TUFM, PSMB10, RGS17, CHRD, LOC102724023, GOLGA3, B3GALNT1, SLC71A2, KDM4C, CDH6, TENT4A, VKORC1L1, NCOR2, WBP4, RPS2

Down-regulated or lower (820):
AAAS, ABI1, ABI2, ABL1, ABLIM1, ACBD5, ACO1, ACSL3, ACTG1, ACTR1A, ACTR3, ADAM12, ADAM19, ADCY8, ADD3, ADGRL1, ADO, AFAP1L2, AGAP3, AGAP6, AGPAT5, AHNAK, AIFM2, AK1, AKAP9,
AKT2, ALDH18A1, ALG9, ALKBH5, AMBRA1, AMFR, AMOTL1, ANAPC16, ANKIB1, ANKRD26, ANXA11, ANXA7, AP2A1, AP2B1, AP2M1, AP3M1, APBB1, API5, APLP2, APP, ARCN1, ARFGAP2, ARHGAP12, ARHGAP21, ARHGAP42,
ARHGEF12, ARL3, ARL5B, ARMH3, ASAH2, ASCC1, ASH1L, ATE1, ATF6, ATF7IP, ATG13, ATL3, ATM, ATP13A1, ATP1A4, ATP2A2, ATP2B1, ATP5F1A, ATP5F1B, ATP5MG, ATP5MK, ATP6AP2, ATP6V0A1, ATRX, AURKAIP1,
B3GAT3, B4GALNT4, B4GALT5, BACE1, BAG3, BBIP1, BBS1, BCAT1, BCKDHA, BIRC6, BKGD, BLOC1S2, BLTP2, BMPR1A, BMPR2, BMS1, BNIP3, BORCS7, BRINP2, BRWD1, BSCL2, BTAF1, BTRC, BUB3, C2CD3,
C6orf89, CACUL1, CADM1, CALD1, CALHM2, CALM1, CALM2, CALM3, CALR, CAMK1D, CAMK2G, CANX, CAPN5, CAPNS1, CAPRIN1, CAPZA1, CASP7, CAVIN1, CBX5, CCAR1, CCDC186, CCDC47, CCDC6, CCND1, CCND2,
CCNJ, CCNL2, CCNY, CCSER2, CD151, CD81, CD82, CD9, CDC123, CDC42SE1, CDHR1, CDK1, CDK14, CDK6, CENPF, CEP164, CEP55, CEP57, CGGBP1, CHCHD1, CHD4, CHD6, CHKA, CHST3, CHUK,
CISD1, CKAP5, CLNS1A, CLSTN1, CLTC, CLU, CNNM2, CNOT11, CNTNAP1, COA4, COASY, COL9A3, COLGALT1, COMMD3-BMI1, COPB1, CORIN, CORO1B, COX15, COX8A, CPSF7, CPT1A, CREBZF, CREM, CSDE1, CSGALNACT2,
CSTF2T, CSTF3, CTNNA3, CTNNB1, CTNND1, CTR9, CTSC, CTSD, CTSF, CTTN, CUEDC2, CUL5, CYB5R3, DAB2IP, DAND5, DBN1, DCAF13, DCHS1, DCLRE1A, DCLRE1C, DCTN4, DCTN5, DDB1, DDB2, DDIT4,
DDOST, DDX5, DDX50, DDX56, DDX6, DEAF1, DENND10, DENND2B, DENND5A, DEPP1, DGKZ, DIP2B, DIXDC1, DLAT, DLG5, DLGAP3, DMD, DNA2, DNAJB1, DNAJB12, DNAJC1, DNAJC10, DNAJC9, DNM1L, DNMBP,
DPCD, DPF2, DPY19L3, DPYSL2, DST, DTNA, DUSP3, DUSP5, DVL2, DYNC1LI2, DYNC2H1, ECD, ECHS1, ECPAS, EEF1G, EGFR, EIF3A, EIF3E, EIF3F, EIF4B, EIF4EBP2, EIF4G2, EIF5AL1, EMP1, EMSY,
ENDOD1, ENO1, ENTPD1, ENTPD7, EPC1, ERLIN1, ETFA, ETNK1, EXOC6, EXT2, FADS2, FAM107B, FAM111A, FAM131B, FAM149B1, FAM168A, FAM168B, FAM171A1, FAM181B, FAM204A, FAM53B, FAR1, FASTK, FAT3, FBXO11,
FBXO22, FBXO28, FBXW4, FEN1, FGFBP3, FHIP2A, FIBP, FJX1, FKBP10, FKBP2, FLCN, FMNL2, FOXN2, FRA10AC1, FRAT2, FTH1, FTO, FXYD6-FXYD2, FYN, FZD8, FZD9, G3BP1, GAB2, GALNT10, GANAB,
GAP43, GAPDH, GATD1, GCN1, GHITM, GLRX3, GLS2, GNA13, GNAS, GNB1, GNB4, GNPDA1, GOLT1A, GPAM, GPR107, GRAMD1A, GRID1, GRK2, GRK5, GSTK1, GSTO1, GSTP1, GTF2F1, GTF2H1, GTF2I,
H2AX, HDAC1, HECTD2, HELLS, HERC4, HIF1AN, HLA-A, HMGN4, HNRNPA1, HNRNPA2B1, HNRNPC, HNRNPF, HNRNPH3, HNRNPR, HNRNPUL1, HNRNPUL2, HPS1, HS2ST1, HSD17B12, HSPA4, HSPA8, HTRA1, HYOU1, IDE, IGFBP3,
IL6ST, ILF3, ILK, INCENP, INPP5F, INPPL1, INSYN2A, IPO7, IST1, ITGAV, ITGB1, ITGB8, ITPRID2, ITPRIP, JAM3, JMJD1C, JUN, KANK1, KAT2B, KAT6B, KDELR1, KDM1A, KDM2A, KDM2B, KHDRBS1,
KIF11, KIF18A, KIF1B, KIF21A, KIF5B, KIFBP, KLC3, KLHL42, KMT2A, KMT2C, KMT2D, KMT5B, KXD1, LAPTM4B, LARP4, LARS2, LCOR, LDB2, LDHA, LDHB, LGR4, LIMA1, LIN7C, LRIF1, LRIG1,
LRP6, LRRC20, LRRC27, LSAMP, LTAP1, LUC7L3, LZTS1, LZTS2, MACF1, MACROH2A2, MAF, MAML2, MAP1B, MAP3K1, MAP4K4, MAPK8, MAPK8IP1, MAPRE2, MARCHF5, MARK2, MAVS, MCM10, MCMBP, MCRS1, MCU,
MDM2, MED13, METAP2, MFSD6, MIA3, MIB1, MICU1, MID1IP1, MINDY3, MINPP1, MKI67, MMS19, MON2, MPRIP, MRE11, MRPL42, MRPL51, MRPS16, MSANTD4, MSL1, MTA2, MTCH2, MTMR2, MUSK, MXI1,
MYO9B, NAP1L4, NAV2, NCAM1, NCAN, NCAPD2, NCAPD3, NCOA4, NCOR1, NDST2, NDUFB8, NDUFC2, NEMP1, NFIB, NFIX, NFKB2, NFRKB, NHLRC2, NHSL1, NKAPD1, NKTR, NLK, NMT2, NOC3L, NOLC1,
NOTCH2, NPM3, NPPC, NPR2, NRBF2, NRN1, NRP2, NSUN6, NT5C2, NUDT5, NUMA1, NUP98, NXF1, OAF, OAS1, OGA, OGDHL, OS9, P4HA1, PACS1, PAFAH1B2, PALD1, PARD3, PARG, PCBD1,
PCDHGC3, PCGF5, PCNX3, PDCD11, PDCD4, PDE1C, PDZD8, PFDN5, PGAM4, PGM2L1, PHB2, PHF20, PHLDB1, PHYH, PI4K2A, PICALM, PIK3C2A, PITPNM1, PKN1, PLAAT3, PLAC9, PLAU, PLCB3, PLCE1, PLEKHB1,
PLXNA4, PMP2, PODXL, POGLUT3, POLDIP3, POLL, POLR2D, POLR2G, POLR3A, POU3F3, PPA1, PPFIA1, PPFIBP1, PPFIBP2, PPIF, PPIG, PPME1, PPP1CA, PPP1CB, PPP1R14B, PPP1R3C, PPP2R1B, PPP3CB, PPP6R3, PPRC1,
PRCP, PRDX3, PREX1, PRICKLE2, PRKAR1A, PRRC2B, PRXL2A, PSMD13, PSMD6, PTAR1, PTGES2, PTGFRN, PTP4A2, PTPN14, PTPRA, PTPRZ1, RAB11FIP2, RAB18, RAB1B, RAB30, RAB3GAP1, RAB6A, RANBP2, RASSF4, RBM14-RBM4,
RBM15, RBM4, RBM4B, RDX, REEP3, RETREG3, REXO2, RIC8A, RIMKLB, RNF169, RNF213, RO60, ROM1, RPH3A, RPL19, RPL27A, RPL30, RPL7L1, RPLP2, RPP30, RPP38, RPS13, RPS24, RPS25, RPS3,
RPS6KA4, RRM1, RRP12, RSF1, RTN3, RUFY2, SAMD8, SAR1A, SASH1, SATB2, SBF2, SC5D, SCAF11, SCD, SCRN1, SDHD, SEC23IP, SEC24C, SEC31B, SEMA3E, SEPHS1, SEPTIN2, SERPINH1, SESN3, SET,
SF1, SF3B2, SFPQ, SFTPA2, SFXN3, SGMS1, SGPL1, SH2D3C, SHC1, SHLD2, SHOC2, SIDT2, SIK2, SIK3, SIPA1, SIPA1L2, SIRT1, SLC11A2, SLC12A2, SLC25A16, SLC25A23, SLC25A3, SLC2A3, SLC35F5, SLC35G1,
SLC3A2, SLC4A2, SLF2, SLIT3, SLK, SMAD2, SMARCA4, SMC3, SMC5, SMPD1, SOAT1, SOX6, SPARCL1, SPATA6, SPECC1L, SPON1, SPRYD3, SPTAN1, SPTBN1, SPTBN2, SREBF2, SRFBP1, SRI, SSR1, SSRP1,
STAM, STAT2, STAT3, STAT5B, STIP1, STRADA, STT3A, STT3B, STX17, STX5, SUFU, SUGP2, SUPV3L1, SUV39H2, SVIL, SYDE1, SYT12, TAC4, TAF1D, TAF6, TALDO1, TAOK1, TBC1D12, TBCB, TBL1XR1,
TCERG1, TCF7L2, TCTN3, TEAD1, TET1, TEX2, TFAM, THAP12, THNSL1, THRAP3, TIAL1, TIGAR, TLE1, TLN1, TM9SF3, TMBIM6, TMEM123, TMEM132A, TMEM132B, TMEM254, TMEM41B, TMEM59, TMPO, TMPRSS5, TMT1A,
TNFRSF1A, TNKS2, TNPO2, TNRC6A, TOP2A, TPD52, TPI1, TPM3, TPM4, TPR, TRAF6, TRDMT1, TRIM22, TRIM8, TRIP12, TRPM3, TRUB1, TSC22D1, TSKU, TSPAN14, TTC17, TTC3, TTL, TUB, TUBA1A,
TUBA1B, TUBA1C, TUBGCP2, TWNK, TXNIP, TXNRD1, TYSND1, UBA2, UBA52, UBE2D1, UBE2I, UBE4A, UBXN1, URI1, USP24, USP28, USP47, USP5, USP54, UVRAG, VCL, VDAC2, VEGFB, VIM, VPS26A,
VPS26B, VPS51, VPS72, VSTM4, WAC, WAPL, WASHC2A, WBP1L, WDR11, WDR12, WDR74, WSCD1, XPNPEP1, XPOT, YAP1, YME1L1, ZBED5, ZC3H7B, ZCCHC24, ZCRB1, ZDHHC16, ZDHHC6, ZEB1, ZFAND4, ZFP91,
ZFTA, ZFYVE27, ZMIZ1, ZNF146, ZNF195, ZNF207, ZNF248, ZNF25, ZNF260, ZNF32, ZNF33A, ZNF37A, ZNF518A, ZNF638, ZNF655, ZNF714, ZSCAN26, ZSWIM8, ZW10, ZYG11B

Study: GSE249544, GSE249637
